Organism: Homo sapiens
Source: Harmonizome dataset LINCS L1000 CMAP Signatures of Differentially Expressed Genes for Small Molecules
Set type: small molecule perturbation
Association: gene-small molecule associations by differential expression of gene following small molecule perturbation
Measurement: gene expression by L1000 assay

Increased expression (172):
1060P11.3, AARS1, ABHD4, ADM, AHI1, AKR1C2, ANKRD10, ANKRD12, ARC, ARID4B, ARIH1, ASNS, ATF3, ATF4, ATF7IP, AVPI1, BAG3, BCL3, BRD2, BTG1, BTG3, CACYBP, CBX4, CD55, CDKN1A,
CHAC1, CHD1, CHORDC1, CNOT4, COQ10B, CTH, CXCL8, CYP1A1, DDIT3, DDIT4, DNAJA1, DNAJB1, DNAJB4, DNAJB9, DUSP1, DUSP10, DUSP5, EGR1, EIF1, EIF5, ERBIN, EZH2, FADS1, FBXO11, FHL2,
FOS, FOSB, FOSL1, FOSL2, FOXD1, FXR1, GABARAPL1, GABPB1, GADD45A, GADD45B, GARS1, GATA2, GATA6, GCLM, GEM, GNE, GULP1, H2BC8, HBEGF, HCAR3, HERPUD1, HMGCS1, HMOX1, HSP90AA1, HSPA1A,
HSPA6, HSPD1, HSPH1, ID2, IER2, IER5, IFRD1, IL1R2, IL6, INSIG1, INTS6, IRS2, JMJD6, JUN, JUNB, JUND, KDM3A, KDM5B, KDM7A, KLF10, KLF2, KLF4, KLF6, LDLR, LIF,
LRIF1, MAFF, MAP1LC3B, MAP3K14, MCL1, ME1, MED13, MOK, MSX1, MXD1, NAMPT, NFIL3, NIPBL, NQO2, NR4A1, NR4A2, NR4A3, NXF1, ODC1, OSER1, P4HA2, PHLDA1, PHLDA2, PLAUR, PMAIP1,
PPM1D, PPP1R10, PPP1R15A, PTP4A1, RGS2, RHOB, RIOK3, RLF, RND3, RNF19B, RSRC2, RUBCNL, S100P, SERPINH1, SH2B3, SIK1, SLC20A1, SLC2A3, SLC3A2, SLC7A11, SMOX, SNAPC1, SNHG32, SOCS3, SOS1,
SPAG9, SQSTM1, TARS1, TBPL1, TENT5A, TGFBI, TNFRSF12A, TRIB3, TSC22D1, TSC22D3, TSPYL2, TUFT1, TXNL4B, TXNRD1, UBE3C, UPP1, WSB1, ZBTB11, ZFAND5, ZFP36, ZNF292, ZNF473

Decreased expression (86):
- ABCD3 (ATP binding cassette subfamily D member 3)
- ADCY9 (adenylate cyclase 9)
- AGR2 (anterior gradient 2, protein disulphide isomerase family member)
- AGTR1 (angiotensin II receptor type 1)
- ALB (albumin)
- ARHGAP29 (Rho GTPase activating protein 29)
- ARHGDIB (Rho GDP dissociation inhibitor beta)
- ARL6IP5 (ARF like GTPase 6 interacting protein 5)
- ASB13 (ankyrin repeat and SOCS box containing 13)
- ATF5 (activating transcription factor 5)
- B3GNT1
- BBOX1 (gamma-butyrobetaine hydroxylase 1)
- C3 (complement C3)
- CA12 (carbonic anhydrase 12)
- CAMKK2 (calcium/calmodulin dependent protein kinase kinase 2)
- CD24 (CD24 molecule)
- CDC20 (cell division cycle 20)
- CILP (cartilage intermediate layer protein)
- CRYBG1 (crystallin beta-gamma domain containing 1)
- CTDSPL (CTD small phosphatase like)
- CTSC (cathepsin C)
- CX3CR1 (C-X3-C motif chemokine receptor 1)
- DEPTOR (DEP domain containing MTOR interacting protein)
- DHRS1 (dehydrogenase/reductase 1)
- ELOVL6 (ELOVL fatty acid elongase 6)
- ERLIN1 (ER lipid raft associated 1)
- ERLIN2 (ER lipid raft associated 2)
- ESR1 (estrogen receptor 1)
- F2R (coagulation factor II thrombin receptor)
- FABP4 (fatty acid binding protein 4)
- FAP (fibroblast activation protein alpha)
- FARP1 (FERM, ARH/RhoGEF and pleckstrin domain protein 1)
- FBN2 (fibrillin 2)
- FLNB (filamin B)
- GALNT6 (polypeptide N-acetylgalactosaminyltransferase 6)
- GAS1 (growth arrest specific 1)
- GATA3 (GATA binding protein 3)
- GATM (glycine amidinotransferase)
- GET1 (guided entry of tail-anchored proteins factor 1)
- GFRA1 (GDNF family receptor alpha 1)
- GINS1 (GINS complex subunit 1)
- GPD1L (glycerol-3-phosphate dehydrogenase 1 like)
- IGFBP3 (insulin like growth factor binding protein 3)
- KANK1 (KN motif and ankyrin repeat domains 1)
- KCTD12 (potassium channel tetramerization domain containing 12)
- KRT7 (keratin 7)
- LAMA5 (laminin subunit alpha 5)
- LAMP5 (lysosome associated membrane protein 5)
- LDOC1 (LDOC1 regulator of NFKB signaling)
- LGR4 (leucine rich repeat containing G protein-coupled receptor 4)
- MAGEF1 (MAGE family member F1)
- MARCKS (myristoylated alanine rich protein kinase C substrate)
- MFAP5 (microfibril associated protein 5)
- MGP (matrix Gla protein)
- MLEC (malectin)
- MUC1 (mucin 1, cell surface associated)
- NAV2 (neuron navigator 2)
- NFIB (nuclear factor I B)
- NREP (neuronal regeneration related protein)
- NUAK1 (NUAK family kinase 1)
- PCNA (proliferating cell nuclear antigen)
- PDCD4 (programmed cell death 4)
- PLS3 (plastin 3)
- POSTN (periostin)
- PTGIS (prostaglandin I2 synthase)
- RFX5 (regulatory factor X5)
- RIN2 (Ras and Rab interactor 2)
- RIOX2 (ribosomal oxygenase 2)
- ROBO1 (roundabout guidance receptor 1)
- RRS1 (regulator of ribosome synthesis 1)
- S100A8 (S100 calcium binding protein A8)
- SCNN1A (sodium channel epithelial 1 subunit alpha)
- SLC35E2B (solute carrier family 35 member E2B)
- SORL1 (sortilin related receptor 1)
- SOX4 (SRY-box transcription factor 4)
- SPAG16 (sperm associated antigen 16)
- SULF1 (sulfatase 1)
- TACSTD2 (tumor associated calcium signal transducer 2)
- TGFBR3 (transforming growth factor beta receptor 3)
- THBS1 (thrombospondin 1)
- TMEM243 (transmembrane protein 243)
- TMEM50B (transmembrane protein 50B)
- TMT1A (thiol methyltransferase 1A)
- TNFSF10 (TNF superfamily member 10)
- TNS3 (tensin 3)
- ZNF185 (zinc finger protein 185 with LIM domain)

Set: BRD-A11007541_B4313_MCF7_6.0_h_10.0_um
